LJP005 MCF7 3H-HG-5-113-01-0.12
Homo sapiens, Enrichr library LINCS L1000 Chem Pert

Set type: genes differentially expressed after treatment with a drug or compound
Resource: https://clue.io/

Up-regulated or higher (70):
MICB, ACSL1, AGR2, NEAT1, PLAAT3, ALCAM, ACSM3, LAMP5, TGFBR3, HSPA2, RXYLT1, CRIM1, GSN, AQP1, GOLGA8A, KIF5B, FGF13, IGF2BP3, ALDH1A1, AGTR1, MGLL, IRF8, COL18A1, NBPF10, IKZF1,
LEF1, COL9A3, TM9SF3, TCF4, CFD, LGR5, CADM1, BCL11A, MT1H, CLCA1, APOD, TPD52, ANKRD36B, SERPINA3, IGFBP4, PTGER4, GAB2, DEFA5, SCNN1A, DEFB1, PLA2G2A, CLU, NLRP2, FCGBP, PDCD4,
DHRS2, GREB1, EFHD1, MYB, TMSB15A, RUBCNL, OLFM4, KRT18, TCL1A, AKAP8L, GATA6, FMOD, TMPRSS3, ARHGAP29, CXCL11, RBM25, FKBP5, CDKN1C, NOTCH2NLA, EPCAM

Down-regulated or lower (52):
DHRS9, FSCN1, FKBP11, SHB, NQO1, TRD, SNX7, TRAPPC2L, SGK1, PTPRO, FLRT2, AKR1C3, PYCARD, RARRES2, NCK1, HLA-DQA1, SLC27A3, CD52, COL5A2, CRABP2, LGALS2, S100A9, RPL37A, NOSIP, ADORA2B,
RFC2, MOXD1, BID, TPSB2, GUCY1B1, HES1, IGL, VCAN, S100A8, TIMP3, MXI1, DERA, CCNB2, CD99, AP1S1, STUB1, CCL20, BAX, CHN1, ENOPH1, CPA3, SPRY1, ROBO1, IFNGR1, ADH5,
SDC1, HOPX
